Organism: Homo sapiens
Source: Enrichr library LINCS L1000 CRISPR KO Consensus Sigs
Set type: genes differentially expressed after knockdown, knockout, mutation or overexpression of the named gene
Resource: https://maayanlab.cloud/sigcom-lincs/#/Download

Up-regulated or higher (249):
ABHD4, ACTA2, ACTB, ADAM28, ADAM8, ADGRG2, ADIRF, AGR2, AGT, AKAP12, ALAS2, ALDH1A3, ANXA11, ANXA3, ARPC1B, ASNS, ASS1, ATP1A2, ATP6V1C1, AZU1, BAG3, BEX3, BNIP2, BPI, BST2,
BTBD3, BTG2, C5AR1, CAMP, CANT1, CAST, CCK, CCND1, CD36, CD93, CEACAM8, CFB, CFD, CHAC1, CHGB, CKAP4, CKM, CKS1B, CLC, CLCN4, CLGN, CNPY3, COCH, COTL1, CPNE1,
CRISP3, CRISPLD2, CST3, CTSA, CTSG, CXCL13, CXCL8, CXCR4, CYP26B1, DDR2, DEFA4, DENND2D, DLD, DNAJB9, DNM1L, DYSF, EDNRB, EEF1A2, EGR1, EIF1AY, ELANE, ELOVL5, ENPP2, ERP29, ETS1,
F13A1, FABP4, FBXO21, FCER1G, FOXF1, G0S2, GAMT, GATA2, GATM, GCNT3, GPC3, GPSM3, GSTK1, GSTM3, GYG1, GYPC, HACD3, HMGA1, HNMT, HOXB2, HOXB6, HOXB7, HSPA1A, HSPA5, ID3,
IGFBP2, IL16, IRS2, ISL1, ITGAM, JAK1, KCTD12, KDM3A, KDM5D, KIAA0753, KLF5, KLK2, KLK3, KRT18, KRT23, KRT8, LCN2, LIMCH1, LOX, LRIG1, LTF, LXN, LYPD1, MAGEA3, MAGEA6,
MAPK9, MARCKS, MCAM, MECOM, MED21, MELK, METRN, MGAM, MICB, MID1IP1, MMD, MME, MMP9, MORC4, MRPS16, MS4A3, MSL1, MUC16, MUC5B, MXRA7, MYBPC1, NEFH, NELL2, NNT, NPY,
NR4A2, NSG1, OLFM4, PAGE4, PAX5, PCK1, PCLAF, PCNA, PCOLCE, PCSK1, PDLIM1, PENK, PF4, PFKFB3, PGLYRP1, PLEKHJ1, PLTP, PNMA1, PNMA8A, POU2AF1, PPARG, PPBP, PRKCA, PRTN3, PSAP,
PSMD10, PTEN, PTP4A1, PTX3, PXDN, PXMP2, RARRES2, RASSF2, RBP4, RCAN2, RET, RGL1, RGS4, RGS5, RHOF, RIN2, RNASE1, RNASE2, RNASE3, RPA3, RPS4Y1, RRAGD, S100A12, S100A9, S100P,
SCAND1, SCG5, SCGB2A1, SCML1, SDF2L1, SEMA3B, SERPINB2, SERPINF1, SLC39A4, SLC4A1, SMAD3, SMARCD3, SNAP25, SPARCL1, SPON1, SST, ST6GALNAC2, STAB1, STC2, STEAP1, STMN2, STXBP2, SULT1C2, TCF12, TCN1,
TESC, TFPI2, TIMP2, TMEM230, TNFAIP6, TNFAIP8, TNFRSF1B, TNNT1, TPP1, TRAF3IP2, TSPAN8, TUBA3D, TYMS, TYROBP, UBE3C, USP9Y, VPS28, VPS72, XBP1, XK, ZFAND3, ZFP36, ZMIZ1, ZYX

Down-regulated or lower (244):
ACADSB, ADCY1, ADGRE5, ADGRG1, ADH1B, AEBP1, AGL, AHNAK, AK4, AKR1C3, ALB, ALCAM, ALDH2, ALDH8A1, ANO1, ANXA5, ATF7IP2, ATP8B1, AUTS2, AZGP1, BAMBI, BAX, BEX1, BGN, BMP4,
C4BPA, CADM1, CAPG, CCL5, CCNF, CD44, CD9, CDC25B, CDH1, CDH2, CDH6, CDK19, CENPE, CHI3L1, CLDN4, CLDN8, CLIC2, COG7, CORO1C, CP, CPB1, CRABP2, CRIP1, CRIP2, CRYBG1,
CTNND1, CTSO, CX3CL1, CXCL10, CXCL9, CYP2A6, DAPK1, DBI, DCT, DCUN1D4, DENND1B, DEPTOR, DIXDC1, DKK3, DMD, DPYSL3, DSE, DSP, DUSP3, EIF5A, ELF5, ELN, ENO1, EPHX1, ERBB4,
EREG, EVL, EXPH5, FABP5, FABP7, FBP1, FMO2, FMO3, FOXN3, FTH1, FZD6, FZD7, GAPDH, GDPD5, GNA14, GNL2, GNPTAB, GPNMB, GPX2, GREM1, GRSF1, GSTP1, GUCY1A1, HERC6, HLA-DQA1,
HLF, HMG20B, HMGN3, HOXC10, HSD17B6, HSPA14, IDO1, IGFBP5, IPO13, IRX5, ITGBL1, JAG1, KLHL9, KMO, KRT6A, LAMP5, LAP3, LARP4B, LEFTY1, LEPR, LMO3, LMOD1, LPXN, LRBA, LTBP1,
LTBP2, LYPLA1, MALL, MAMLD1, MAOB, MFAP3L, MFGE8, MGP, MYBL1, MYO1B, NAE1, NANOG, NCAM1, NEBL, NKX2-1, NOTCH2, NOTCH2NLA, NPIPB3, NPRL2, NPTX2, NRP2, NUDT11, OXTR, P3H2, PAPSS1,
PARK7, PBX3, PDGFC, PDLIM5, PDP1, PER2, PER3, PERP, PHTF2, PI3, PIN1, PLA2G12A, PLAAT1, PMM2, POGLUT2, PPP1R3C, PRDX1, PRELP, PRODH, PROM1, PTPRK, PXDC1, RAP2A, RASAL1, RBPMS,
RCBTB2, RFC2, RFC5, RNF125, RNF128, ROPN1B, RPL10, RPS6KA5, RRAS2, RUFY3, S100A10, SALL1, SCD5, SCGB2A2, SCN3A, SDC1, SDC4, SELENOW, SEPHS1, SERINC5, SERPINA3, SERPINE2, SESN1, SFN, SFRP1,
SFTPD, SLC16A4, SLC25A13, SLC34A2, SLC35D1, SLC43A3, SMCO4, SNX4, SOCS2, SORBS2, SOX10, SPEN, SPTSSA, ST6GAL1, SVIL, TARDBP, TBC1D31, TCF7L1, TFAP2C, TLK2, TMEM158, TMSB15A, TNC, TRIB2, TRPS1,
TSPAN7, TUBB2A, TUBB6, TUT7, TXNIP, UCHL3, UGT2B15, VTCN1, WWC2, WWTR1, YME1L1, YTHDF1, ZBED2, ZMIZ2, ZNF264, ZNF395, ZNF430, ZNF652, ZW10

Set: KDR
